# AKT3 knockdown 96h HA1E

Organism: Homo sapiens
Source: Enrichr library L1000 Kinase and GPCR Perturbations
Set type: genes differentially expressed after knockdown, knockout, mutation or overexpression of the named gene
Resource: https://clue.io/

Up-regulated or higher (300):
ABCC5 ACTL7B ADAM18 ADAM30 ADARB1 ADGRB3 ADH1A ADM ADPRM AGAP2 ALX3 ALX4 AMELX ANGEL1 ANKRD40CL APC APOC3 ARHGEF15 ART4 ASB4 ATAD5 ATXN3L AVPR2 BCL2 BEGAIN
BMPR2 BTN2A3P C1orf115 C2CD3 C8ORF60 CASP5 CCDC170 CCDC30 CCL8 CDH15 CDKL1 CEACAM4 CEBPE CEND1 CES3 CHRNA2 CIAO3 CNGA3 CSF2RA CST5 CTCF CTRL CYP1B1 CYRIB DAB1
DCLK2 DIAPH2-AS1 DKFZP434C153 DMP1 DNAJC28 DPP8 EEA1 EFNB1 ENTREP1 EPB41L4A EPX ESRP1 ESRRG ETV7 EXO5 F2 F2RL3 FIG4 FLT1 FOXN3-AS2 FSTL4 FZD3 FZD5 G6PC2 GDF9
GFM1 GHRH GIP GNGT1 GOLGA6A GPR162 GPR45 GRIA1 GRIK2 GRIK5 GSDMB GYPB HCG4B HCG9 HCN4 HDC HEXA-AS1 HILPDA HMGN4 HOXD1 HPCAL4 HPS6 HRH2 HTR2C HYDIN
IFNW1 IGSF9B IKZF1 IL17A IL25 INSM1 INTS3 IRGQ ITGB1 KAT8 KCNAB2 KCNG1 KCNIP1 KCNK10 KCNK2 KCTD13 KIF22 KLF12 KLF17P1 KLHDC8A KLHL9 KNOP1 KPNA5 KRT19P2 L3MBTL1
LCOR LGALS13 LINC00328 LINC01565 LOC100506571 LOC51145 LOC92249 LPAR3 LRIG2 LUZP1 MAD2L1BP MAP4K3 MAPKAPK5-AS1 MASP2 MATN1 MBD1 MC3R MFGE8 MGAT3 MGC4859 MID1IP1 MID2 MKRN3 MMP15 MRAS
MRPS11 MSI1 MSTN MUC6 MYCN MYH14 MYO1C MZF1 NAG18 NAIP NDUFAF7 NEURL1 NGF NPY6RP NR0B2 NUP50 NXF2 OPRM1 OR11A1 OR1E1 OR2H2 OTULINL P2RX2 P2RY6 PAX3
PCDHB8 PCDHGA3 PCDHGB6 PCLO PCNX2 PDE4DIP PDIA2 PDX1 PEX5L PHC3 PIBF1 PIEZO2 PIK3R2 PKD1L1-AS1 PKDREJ PLP1 PNPLA2 POU2F3 PPM1E PPP1R13B PPP1R3C PSORS1C1 QPCT RAB9BP1 RADX
RAX RBM17 REL REPS1 RMDN3 RNASEL RNF32 RNF5 RORB RPF1 RPGRIP1 RTL10 SDC2 SEMA7A SERPINF2 SERPINI1 SFMBT1 SH3GLB1 SIRT7 SIX2 SLAMF8 SLC1A7 SLC22A14 SLC2A4 SLC39A9
SLC5A7 SLC66A3 SLC68A1 SLC9A3 SLCO1A2 SMG7-AS1 SMIM8 SMUG1 SNRPN SOCS3 SOCS7 SPAM1 SPIDR SPTB SPTBN5 SRD5A3 ST8SIA3 STXBP5L SUMO3 SUV39H2 SYT12 TAB1 TAC3 TACR1 TAF1B
TAS2R14 TAS2R4 TBC1D22B TBX10 TEX41 TIGD6 TIMM8A TLR4 TMEM135 TMOD2 TOPBP1 TREM1 TRIM15 TRIM26 TRIM45 TRPV5 TSPO2 TSPY1 UBR2 UCHL5 VEGFA VIPR2 WARS2 WDR41 WIZ
WNT4 XPNPEP2 XYLB YEATS4 ZBED4 ZBED8 ZC3H7B ZFHX2 ZMAT5 ZNF117 ZNF137P ZNF141 ZNF221 ZNF273 ZNF3 ZNF304 ZNF407 ZNF549 ZNF550 ZNF562 ZNF614 ZNF711 ZNF778 ZSCAN32 ZSCAN9

Down-regulated or lower (300):
PCNT SLC16A8 PLEKHO1 LIMK1 CFTR TUBB6 HIF1A ADRB1 RPS13 DNASE2 LANCL2 GSTT1 PHB2 LRRFIP2 GFRA2 QRICH1 LRRC8E CCN1 CNIH3 RPS29 ASMTL-AS1 NOP14-AS1 EMC9 RARRES2 LY6G6E
PAX9 DNM1 ZNF771 SLC17A1 INO80B CHST12 PSMB7 RAD54L2 LMAN1L PRSS22 ARL3 FSD1 MCM2 POLR3F ZNF83 MTA2 CCT3 DUSP11 APOO ADAMTSL4 PLA2G2D ING1 MSN APPBP2 IGHV5-78
SMARCB1 POLL RPL9 CLINT1 NR2F6 BECN1 CCN2 ASAP3 NDUFA10 RPL39L PLIN3 POLDIP2 TSPAN4 TAGLN CRYZ CHCHD3 PHOX2A YKT6 NCBP2 MEIS2 ITGA9 SDC4 CMPK1 TEDAR OTUB2
PMPCA RNF38 CMAS RPS27A GIGYF2 FKBP2 NUP85 DNAJB12 SEC24C MORC1 OXSM TULP4 ACE2 PRKCA ESD NRBF2 SNX6 UAP1L1 MSL1 PPARD RACK1 SLC2A6 GMPS PFKFB3 ASRGL1
TRMT5 HAS2 TIMELESS LOC730227 POMT1 RPLP1 APPL2 ACP2 ASIC3 TRAV8-3 GYG1 GOLGA2 FGF3 NABP2 LAPTM5 PAGE4 NXN HSD17B10 DLX6 PBOV1 DDX50 PRRG2 CDKL5 ZHX3 FOXM1
PTMA VOPP1 NDE1 KRT37 NIN ILK TACC1 CDKN2A PUF60 ITGA3 SLC25A3 PNPLA6 KIF14 WAPL NPPC TMEM151B PSMB6 DNMT3B CAPN7 KCTD2 COPB2 PARP1 UTP14A NCLN PKN1
SPON2 HS1BP3 UTP11 NCAPG2 IRF2 MBL1P PSMA1 PFN1 H2BC14 ZNF211 RBFA GRM6 RAN HAND1 CAPZB ACADVL FLJ11710 P3H2 ZWINT DNAJC7 BLTP2 CRYGC CRTAP FAIM2 B3GAT3
APEH SAR1A GTF2E1 ARHGDIB ADRM1 CLTB RPSA HNF1B PANK2 IL17B PPIB LPAR6 PRDM16 RPS3A LIPG ATP2C1 TRAPPC4 NRF1 HOXB2 IRGC MT2A GPT RPL14 DZIP3 CRYBG1
DARS2 CHRNE CRYBA1 STAMBP DCAF11 TMF1 DDHD2 STK25 GADD45G NPTX2 LPAL2 GP6 CREB5 LGALS1 RPL7A DALRD3 PCCA PFKFB4 KIF20B HEBP2 HOXB9 SPHK2 HRC UFSP2 MAP3K4
GLT8D1 CD63 MRPL4 MGST3 ESYT1 BSG SDHA ZNF783 ARIH2 EXT2 KRT18 USP47 USP5 AMIGO2 ZNF91 NAGLU FSHR MINAR1 MORF4L2 RPS24 STK16 SCN5A RBM28 COQ3 ADAM9
IL11RA TRAF2 IFT54 FAT1 CAP2 FBXW2 TOR1A POLR2L RPL11 VEGFB C16orf95 PHLDB1 SIPA1 RPL24 ATP5F1B CLTC ARHGEF5 VIM AASDHPPT DHX40 CDCA8 FKBP4 GPR107 SACM1L ACAA1
TPI1 NRIP2 DKC1 XPNPEP3 NPY2R KIDINS220 TTLL4 FGF18 ETNK1 PDIA6 SLURP1 TAF13 SERPINH1 PSMD11 SCML2 NAP1L1 MEST CSTF3 MYO6 MUC3A PLEKHM1 ZBTB7C PTPA PUS7 CFL1
